Organism: Mus musculus
Source: Enrichr library RNAseq Automatic GEO Signatures Mouse
Set type: genes differentially expressed between conditions of a GEO RNA-seq study

Up-regulated or higher (250):
Drg2, Stard4, Kti12, Hspa8, Arhgdia, Hnrnpa3, Odc1, Wdr77, Midn, Lsm2, Sytl2, Smn1, Kpnb1, Ppat, Ybx3, Cdk4, Eno1b, U2af1, Fads2, Mcm10, Col18a1, Gdf3, Smpd4, Slc18b1, Pgd,
Samd1, Ppan, Farsa, Fubp1, Usp50, Gm15459, Hmgcr, Pnn, Ran, Nbn, Ccdc86, Mettl9, Arfgap2, Carm1, Tmpo, Eif2s1, Mrpl11, Tomm40, Fignl1, Ak4, Hnrnpa1, Hmgn2, Pmf1, Tuba1b, Ddx56,
Macroh2a1, Eno1, Cdca5, Eif3b, Trim28, Dpf2, Nifk, Fam98b, Igf2bp2, Sf3a1, Snrpe, Hnrnph1, Dnaja1, Sumo2, Nacc1, Actg1, Bak1, Hspe1, Tmem97, Arpc4, Strap, Tma7, Nol6, Sall2, Ccdc88c,
Ranbp1, Pbdc1, Nhp2, Ccdc124, Tceal8, Ywhah, Pfn1, Hnrnpu, Cdc20, Lmnb1, Cand1, Hnrnpf, Gm7993, Mrps18b, Rrm1, Kif20a, Hnrnpc, Tead1, Cct3, Znrd2, Hat1, Ipo11, Dhx38, Slc16a3, Gmnn,
Aimp2, Cyp51, Hnrnpdl, Cstf1, Nup214, Lap3, Khdrbs1, Usp9x, Rbm8a, Nolc1, Snrpd1, Bzw1, Exo1, Rps6ka6, Dek, Zfp326, Tsr1, Aacs, Pak1, Tubb5, Rrp1b, Ubc, Vrtn, Hspd1, Ppa1,
Msmo1, Nucleolin, Tjp2, Tubb4b, Morf4l2, Rfx7, Kirrel1, Lsm3, Clspn, Lhpp, Bub1b, Wnt8a, Aif1l, Porcn, Hdlbp, Rbm10, Arrdc3, Ak2, Cnn2, Gm10182, Lsm6, Ywhag, Lss, Slc16a13, Tuba1c,
Tpm4, Ptbp1, Nherf1, Nup35, Rnps1, Macroh2a2, Ppia, Cherp, Rbmxl1, Actb, Tra2b, Chd7, Igf2, Alyref, Epop, Fat1, Nkx1-2, Smo, Serpinb6a, Sf3b4, Fscn1, Pcgf2, Pprc1, Efnb1, Apex1,
Ebp, Rnps1-ps, Prmt1, Hmgcs1, Cyb5b, Cops5, Sf3b3, Sack1d, Cdc25a, Pcbp1, Hnrnpk, Ddx18, Safb, Ccne1, Rfwd3, Nup50, U2af2, Aen, Slc35a4, Enoph1, Sphk2, Rdh11, Usp1, Grwd1, D8Ertd738e,
Brpf3, Nudt1, Dis3, Eif4g1, Nop16, Hmgn1, Wdr36, Gbe1, Set, Cse1l, Mt2, Bms1, Ywhaq, Dhcr7, Gtf2h3, Polr2d, Ccng1, Sqle, Hsp90aa1, Hsph1, Rbbp7, Ror2, Prpf38a, Emd, Kdm3a,
Gm4735, Timcc, Ppm1g, Cct8, Rexo2, Pa2g4, Trim59, Snu13, Lin28a, Dhx9, Ckb, Mrpl18, Setd1b, Eif5, Ost4, Tpm3, Eif5a, Pcsk6, Rangap1, Caprin1, Map2k1, Pwp1, Ppid, Mapk1ip1l, Nsun2

Down-regulated or lower (250):
Aars1 Aass Abcc4 Abhd14b Abhd4 Ablim2 Abtb1 Acadl Acot13 Acp6 Agtrap Aldh18a1 Aldh1l2 Aloxe3 Ampd2 Ankrd44 Apbb2 Apoe Appl2 Arhgap20 Arhgap28 Arhgef18 Arhgef2 Arhgef28 Arhgef3
Arl14ep Arrdc4 Asah1 Asns Atf5 Atf6 Atp1b2 Atp6ap2 Atp6v1d Atraid AW549877 Bcas3 Bcat1 Bcl11a Bcl11b Bltp3a C2cd5 Calca Calcoco1 Cars1 Ccpg1 Cd74 Cds1 Cers1 Chd5
Chst1 Cln5 Cln8 Cnnm4 Cnot12 Col1a2 Col5a3 Cox7a2l Cracdl Creb3l1 Crebl2 Crebrf Cryzl1 Cth Ctsd Ctsl Dbndd2 Ddit3 Dennd4a Dhrs7 Dnah7b Dnajc6 Dnmt3a Dock4 Dtna
Eef2 Eif4ebp1 Enpp5 Etfbkmt Fam76a Fbxl16 Ferry3 Fnip1 Foxp2 Fxyd6 Gaa Gars1 Gas7 Gch1 Ghitm Gid4 Gjb2 Glipr2 Gpt2 Grina Grn H1f0 H1f10 Hcn4 Hdac11
Hebp1 Heca Herpud1 Hhip Hmgcs2 Iars1 Ifi30 Igsf8 Inpp5j Insr Irs4 Jdp2 Kcnmb2 Kctd12 Kdm4a Kif1a Kif21b Klhl24 Lbh Lhx1 Lratd2 Lrig2 Lrrc75a Lynx1 Madcam1
Madd Maf1 Magel2 Manba Map1lc3b Mbnl2 Mcoln1 Mef2d Mettl27 Mib2 Mid1ip1 Mindy2 Mroh1 Mthfd2 Mturn Mtus1 Mxra7 Myo1d Myo6 N4bp2l1 Nars1 Ncoa1 Neu1 Nfe2l1 Nrip3
Ntrk2 Nupr1 Orai2 Ostm1 Otub2 Otud1 P2rx3 Padi2 Pck2 Pcmtd1 Pcmtd2 Pdcd4 Pde1c Pfkm Phf10 Phgdh Pipox Pla2g1b Plekha1 Plk5 Plxdc2 Pnpla6 Ppfibp2 Psat1 Psph
Ptges Lars1 Pycr1 Rabac1 Rcan2 Rcan3 Reep6 Rell1 Ret Retreg1 Rftn2 Rhbdd1 Rhoq Rims3 Rassf4 Rmnd5a Rnase4 Rps6ka2 Rragc Rsad2 Rsrp1 Cabp1 S1pr3 Sars1 Scrn1
Sec14l1 Serinc3 Sft2d2 Sh3bgrl2 Shmt2 Slc1a3 Slc1a4 Slc1a5 Slc25a37 Slc35d3 Slc6a9 Slc7a11 Slc7a1 Slc7a5 Slc9a7 Smyd3 Snx30 Spop Stard5 Stc2 Stom Sugp2 Sun2 Tars1 Tceanc
Tcp11l2 Tent5a Tmem106b Tmem154 Tmem86a Tmx4 Tnfaip2 Trib3 Trim66 Tsc22d3 Ttc39b Txnip Uap1l1 Ubr2 Vegfa Vldlr Wdfy1 Wipi2 Yars1 Ypel3 Ypel5 Zbtb18 Zc3h6 Zfc3h1 Zfp420

Gene list: Modes Smad2 Nodal Chip GSE77454 1
Study: GSE77454
